Organism: Mus musculus
Source: Enrichr library RummaGEO DrugPerturbations 2025
Set type: genes differentially expressed after treatment with a drug or compound
Resource: https://rummageo.com/

Up-regulated or higher (6):
- Ifi44l (interferon-induced protein 44 like)
- Dnah8 (dynein, axonemal, heavy chain 8)
- Mpg (N-methylpurine-DNA glycosylase)
- Glo1 (glyoxalase 1)
- Aif1 (allograft inflammatory factor 1)
- Baiap2l1 (BAI1-associated protein 2-like 1)

Down-regulated or lower (6):
- Cep63 (centrosomal protein 63)
- Ust (uronyl-2-sulfotransferase)
- Rps18 (ribosomal protein S18)
- Gapdh (glyceraldehyde-3-phosphate dehydrogenase)
- Eps8l1 (EPS8 signaling adaptor L1)
- Tmc4 (transmembrane channel-like gene family 4)

Gene list: GSE200189,GSE200255 1 V 2 COCAINE MOUSE
Study: GSE200189, GSE200255
